Organism: Homo sapiens
Source: CM4AI KOLF21J CRISPRi Gene Perturbation Atlas, Harmonizome

Up-regulated genes (294):
GPRC5D, WNT3A, ABCA4, PON1, MAP4K5, MELK, BCO1, PTP4A1, CD3E, ASB14, GRIA2, ADAM18, OTOS, TMEM31, PLAGL1, MB, LOC122526780, KCNA3, VWF, SPATA31G1, FAM153A, FAM246C, DUXB, IL5RA, RHEX,
HMX1, RAMP3, ERICH6B, SOCS7, RGMA, CLCN5, BHLHE40, SIGLEC7, NANOS2, RASL10A, CYP26C1, GSTT2, SAMD5, SLC25A47, BCL2L11, GPR22, SCN7A, CLIP4, MAPK11, RTL9, INIP, MUC19, DDX54, EVPL, PADI1,
TUBB1, SLC46A3, RSPH10B2, HTR1E, LRRC32, SCN10A, CASQ2, TDRD1, PDCD1, GLOD5, SIRPG, ADIRF, SAMD7, TTPA, ABHD15, CDH10, BTK, B3GALT1, ID2, LOC128125816, NOD2, SPACDR, CYP17A1, PCDHGA12, DNAJC22,
MAF, PLEK2, RNF17, NACAD, SERPINA10, PPIL2, SULT1C3, ASB11, TMPRSS11E, CBFA2T3, LANCL2, GCC2, ECD, TMEM272, PVRIG, SLC36A4, GFI1B, BTG2, NTRK2, ELAC1, MYADM, KCNG2, PSORS1C1, REP15, CFP,
PLXNC1, FGL2, DYSF, ABCG5, TLE6, KRT3, ZCCHC12, IRX4, ARMCX5, CXCR4, CHRNB3, GNAT2, UBXN10, MRAP, DNAAF1, FAM199X, RGS11, KRT86, S1PR2, PKD2, MPP4, TREML1, NDRG1, PCDHGB4, GABRR3,
OAS3, TMEM207, DGAT2, MYOCOS, SLC36A2, ABCC11, THRSP, CD160, RFTN1, ADGRG7, GPR75, PFKFB1, FBP2, MAP3K7CL, CCNP, CYP46A1, TF, LITAFD, KPNA4, PCLAF, TAS2R19, WBP1L, RHBG, PIP4P1, RTP1,
GPR179, CHST8, GUCY2D, KHNYN, TPTE, PROC, KLK12, GLYATL3, TERB1, SLC35G6, PDCL2, TMEM63C, OVCH2, TUBA3D, CD8A, WFDC8, AGBL4, DUSP15, CCDC70, ECM1, CEACAM20, CHAD, PTCRA, DPPA3, INTS6L,
SLC22A7, C2CD2L, PTGFR, OSBPL5, MAP1LC3C, PRSS36, CAPRIN1, PLA2G2C, FKTN, INSRR, LRRC56, WDR87, CATSPERD, MIDEAS, KCNK3, FBXL19, TAS2R13, THEM5, C7orf78, SDR9C7, NHLRC1, RLN3, EGR2, POTEI, GOLIM4,
SPHKAP, LRTM3, CAMK2A, PARP3, RXFP2, CLIC2, CARNS1, TMPRSS11F, OR52N2, OR2AG2, DCT, FKBP5, ZNF222, COX6A2, CST11, HUS1B, KL, RP1, ETV2, CYBB, BHLHA15, FABP12, EDN3, OBSCN, OLR1,
AGR2, SLC25A31, GPR21, AMH, KLK15, TEX36, SLC46A1, IRF5, KIFAP3, NOX1, DCAF12L2, CCDC38, VSTM2B, CMTM2, IL2RG, SAXO6, TMEM59L, GREM2, BMF, MGAM, HCRTR1, SPAG6, LEF1, PPM1K, ALG5,
MAFA, ERFE, RFX1, AKR1C2, RUFY4, AWAT1, HIVEP3, MOGAT3, ATXN1, DRD2, KLRF1, AGAP3, GOLGA8R, FOLR1, TPSD1, ASTN2, KLHL31, TMX4, PATL1, SPINK13, DUSP10, CCL15, SPINT4, LOC124903317, SERPINB4,
OR2A7, CD6, CPLANE2, LIX1, MITF, DQX1, BLNK, ADRA2A, AGTR1, ADAM8, C15orf62, SLC22A15, ATF2, SLC25A41, RNASEL, CCER2, DNAAF8, NSG2, CHCT1

Silenced gene: CMAS
